Organism: Homo sapiens
Source: Enrichr library LINCS L1000 Chem Pert
Set type: genes differentially expressed after treatment with a drug or compound
Resource: https://clue.io/

Up-regulated or higher (50):
ASS1, F7, BIN3-IT1, IER3IP1, ATG3, FTSJ1, HADHA, ARRB2, ADGRB1, AMDHD2, CACNB1, MAPKAPK5, ASAP3, AKAP13, PTPRF, CMPK1, KIT, AKAP10, BMP15, ELK1, ANO2, ARSD, ERG, CPS1-IT1, RETREG2,
QTGAL, ARFIP2, SGF29, AKAP1, GHR, BAHD1, MAPKBP1, CPNE3, DYNLT1, PLXND1, CAPNS1, CAPRIN1, GFOD1, MRPL24, MARCKS, GYG2, ANO1, DNPH1, CCR2, BRAP, CSGALNACT2, DPY19L2P2, CENPN, LILRB3, ATF7IP

Down-regulated or lower (47):
TUBB6, MBNL1, PTPRF, DICER1, MOG, TANC2, COPS2, EIF5B, EI24, TFPI, BCR, RREB1, DUSP4, RPA1, SLC27A3, VCL, CIAPIN1, ASGR1, CCKAR, NPEPL1, NR0B2, DNAJC9, AVIL, SNCA, AGER,
ABHD6, ATP2B3, RBMS1, BAZ2A, ITGA5, NR0B1, P2RY13, PMM2, REEP4, SULT1E1, SPATA6, NR3C1, APOBEC3G, RFX5, CREB1, IFNA14, CTNND1, SHB, VPS26C, CACNA1I, APBB2, RASGRP2

Gene list: CPC013 SKB 24H-BRD-K11663430-10.0
